# Lymphocyte-Specific Accessibility Pre-Determines Glucocorticoid GSE109947 1

Organism: Homo sapiens
Source: Enrichr library RNAseq Automatic GEO Signatures Human
Set type: genes differentially expressed between conditions of a GEO RNA-seq study

Up-regulated or higher (250):
RREB1, CCT8P1, ADGRG5, ARL6IP5, RMND5B, RORC, ANKRD55, LARGE2, ARMC12, CRIP2, ASCC1, PLEKHJ1, CHKA, TTYH2, TPST1, RCN3, IDI1, LRPAP1, RBPJ, SOCS1, ATP1A3, LRRK1, ESPNL, UQCC5, TAFA2,
RP11-330H6.5, FCGRT, EVA1B, RGCC, SMAP2, P2RX5-TAX1BP3, MS4A4E, P2RX1, PRDM11, SCML4, AGER, MIOX, IRF2BPL, SERPINF2, PRCD, BTBD6, LILRA1, IGFBP7, P2RY14, TRIM62, AKNA, DPEP1, SLC16A2, IFNGR1, GMIP,
MT1X, SBF1, NEIL2, PICALM, SEMA4B, RGS19, ARHGEF18, CYTH4, SLC30A1, XPNPEP2, SLC2A7, TXNIP, GPR171, ANAPC16, SIDT2, MATN3, AC013439.4, VWF, PIK3IP1, FADS3, IKZF1, BTG1, STK16, KATNIP, KCNE1,
GADD45G, TP53INP1, NAGS, FZD8, ITGAE, P2RX5, CLINT1, STK40, CASTOR3P, USP20, CASTOR1, CTD-2207O23.3, CHRNE, WT1, MS4A4A, GBA2, CYGB, IL27RA, DDIT4, GOLGA3, SLC38A7, CCDC24, TBC1D22B, NISCH, PTPN1,
TARS3, NT5DC2, SERTAD3, CCDC69, YPEL5, ABCC10, PRRT3, RP11-12J10.3, ADD1, SLC38A1, NKD2, SLC16A3, CYTH3, WFS1, SERTAD1, PLEC, RECK, PACSIN1, ACAP1, CLSTN2, LDC1P, TGFB3, ADGRE5, MYLIP, RNF215,
PTPN6, STYK1, POLR3GL, LPAR2, BTNL9, RP11-229P13.27, RP11-693N9.2, ZNF706, FKBP5, TAGAP, TMEM100, MTUS1, CFP, ARHGAP27, CREB5, CCDC107, SPNS3, TSNAX, PICK1, KLHL6, SPRY1, NT5E, STAB1, CHFR, SGK1,
TMEM256-PLSCR3, THBD, THBS4, FER1L4, APH1B, KLF9, ANKLE2, ISG20, OSBPL2, GSN, CTSH, ADPRHL1, CAT, BMF, ATOSB, PRX, IL6ST, TEKTIP1, CD53, PLXND1, FUT7, NDUFAF6, ARAP2, LILRA2, MXD4,
MYT1, MTERF4, F2RL3, TRIM8, USP6NL, PPP1R14A, PON2, FAM171A1, MTCH1, SLC27A3, PRKCH, FAM53B, PLEKHO2, STAG3, COBL, SLC75A1, EHD3, SYTL1, ARRDC4, PEX11G, ZNF592, CTB-133G6.1, NLRC3, NUDT4, SIN3B,
DNAH1, SEMA3G, ADAMTS7P4, MACROD2, PCTP, TREML2, SLC16A8, PRKD2, MYO7B, FGD2, BAALC, PLEKHF2, PER1, CAPN11, SPAG4, CA9, CPAMD8, RCAN1, VAV3, YBX3, SMTNL2, ADM2, SETD7, PPP2R2C, ADGRG1,
GPX3, ATP8B2, JDP2, KANK3, UNC13D, STIM1, PFKFB2, AHRR, LINGO3, FOXO6, CHRNA1, SERINC2, HMHB1, N4BP3, PCYT1A, SYNGR1, SLA, EMP3, TMEM217, TMCC3, PSTPIP2, LIMK2, LAPTM5, TEX9, MED12L

Down-regulated or lower (250):
ABRACL, ACTL6A, ADGRA3, ADIPOR2, AGFG2, AKAP1, AKAP12, ALDH1B1, ANKH, AP3M2, APAF1, ARHGAP22, ARL11, ASAP2, BACH2, BAZ1B, BCL2, BMI1, BRI3BP, BTF3L4, BYSL, C4orf46, CALHM6, CARINH, CASP2,
CD44, CDC25A, CDC45, CDC6, CDCA7, CDCA7L, CENPH, CENPU, CH17-472G23.4, CHAF1A, CHAMP1, CHEK1, CLEC2D, CNOT8, COQ8A, CPED1, CRIM1, CSRP2, CSTF2T, CTDSP2, CYB5R5, DCC, DDN, DERL3, DHCR7,
DIAPH1, DNMT1, DOCK10, DPY30, DSN1, DTL, DUT, DUX4L34, DYDC1, DYDC2, EBF1, EIF2AK3, ELAVL1, EMC3-AS1, ETV6, EVA1A, F2R, FADS1, FANCA, FBXL4, FEN1, FGD5, FJX1, GBP4, GEMIN4,
GIMAP4, GIMAP5, GINS1, GINS2, GMCL1, GNAQ, GOLGA8S, GPN3, GSTO1, GUCY1B1, H4C15, HAT1, HAUS7, HDAC2, HIF1A, HILPDA, HIVEP2, HMX3, HSPB1, ID3, IGF1R, IGFBP4, IRF1, IRF2, JPH1,
KCNJ10, KHK, KLHDC3, KLHL23, KLHL5, LEF1, LMO4, LRFN2, LRP4, LRRC45, LYSMD4, MAML2, MAP2K6, MAPK6, MAT2B, MBNL3, MCM10, MCM2, MCM3, MCM4, MCM7, MCMBP, MDK, MDM2, MED20,
MEF2C, MEGF6, MEX3B, MILR1, MNT, MRPL17, MSH2, MSH6, MTARC1, MTHFD1, MYB, MYO19, NAB2, NAF1, NAP1L4, NASP, NDUFB4, NMRAL1, NOD1, NOG, NR1D2, NR2C2AP, NRIP1, NUP153, NUP88,
NUP93, OBI1, ORC1, PALB2, PARP16, PAX5, PBX3, PCDH12, PCNA, PDE4B, PDE4DIP, PHLPP1, PLAAT4, PLCB3, PLCG2, PODXL, POLD1, POLD3, POLR3K, PPIF, PPIH, PPP3CA, PRDX1, PROKR2, PSMG4,
PTGIR, RAB27A, RAD18, RAD51, RAG1, RAG2, RALBP1, RAP1B, RBBP4, RBBP7, RBBP8, RBL1, RFC2, RFC4, RFC5, RFWD3, RMI2, RNASEH2B, RP11-75L1.2, RUNX1, SATB1, SCCPDH, SEC63, SEPTIN5, SEPTIN6,
SETDB2, SF3B3, SIGMAR1, SLBP, SLC25A30, SLC31A1, SLC35E3, SLC39A6, SLC39A8, SLC41A1, SLC7A1, SLCO4A1, SLF1, SLIT2, SNX2, STARD5, STK26, STMN1, TCF12, TEDC2, TFAP4, TFDP1, THEM6, TIMELESS, TIPIN,
TLE4, TM7SF3, TMEM177, TMEM268, TMEM97, TONSL, TOP2B, TOP3A, TP53, TRIP13, TTI1, UBA2, UBE2T, UCHL3, UGT3A2, UNG, VASN, WDHD1, XYLB, ZBTB44, ZC3HAV1L, ZCCHC7, ZNF395, ZNF608, ZNF609

Study: GSE109947
